Organism: Homo sapiens
Source: BioGRID ORCS
Library: Avana (CRISPRn, knockout, Cas9)
Format: Pool, negative selection
Genes scored: 17670
Analysis: CERES
Hit criterion: Score.2 (FDR) < 0.05
Study: Meyers RM (2017), PMID 29083409

Hits (1905):
POLR2L, PSMB6, RAN, EEF2, PSMD7, TXNL4A, SS18L2, MYC, RPL37, RPL12, SARS1, VPS25, PSMB3, WEE1, GINS2, RPS20, RRM2, SF3B4, CDC123, SNRPD1, SPC24, CDC27, PSMA6, POLR1C, ESPL1,
WDR82, PFDN2, CDCA8, PAFAH1B1, CDK7, AIRIM, DDB1, RNGTT, MED30, DNAJC17, TBC1D3C, BUB3, RRM1, DYNLRB1, RPP21, SRSF3, PELP1, POLR2J, FARSB, LRR1, NUP43, POP5, SNRPB, NACA, RPL27,
DPAGT1, PCNA, DHX37, POLR2I, RACK1, SCAP, KPNB1, INTS3, POLR3A, SNRPE, TRIAP1, HAUS1, POLR2B, TRMT112, DBR1, WDR43, KIF11, CDC45, PRPF19, BRF2, MED11, SNRNP200, RPL11, PSMA3, CCND1,
COPB1, PSMA1, INTS11, ETF1, AFG2B, WDR75, PSMD6, SNRPF, YRDC, CDC20, ATP6V0C, ATP6V1B2, ANKLE2, LONP1, RBM22, RPL27A, SRSF7, PSMD14, LSM2, RPS11, CCT3, FAU, GINS1, DDX49, SRSF2,
PRPF8, NIP7, OSGEP, EIF2S1, TSR1, SF3B3, PUF60, CHAF1B, IMP3, PDCD2, PMPCB, RPL4, PSMB4, SNAPC1, POLR3K, TBC1D3H, UBL5, ELOB, RPL23, RPS3A, MMS22L, SF3A1, CDC16, RPS16, RPS29,
EXOSC6, PSMA7, PDRG1, SAP30BP, RPS13, NEDD1, RPAIN, ANAPC11, UTP4, POLR3H, POLR2E, PHF5A, RUVBL1, PRELID1, POLD3, DHX33, RPLP2, NCBP2, THOC7, MTBP, EIF1AD, LUC7L3, TAMM41, TUBB, SF3B5,
CPSF1, SFPQ, RPL8, PRPF31, CDK1, RPL18, SNAPC5, PSMG4, YARS1, GEMIN5, RFC2, RUVBL2, SBDS, CCNA2, COPS6, ZPR1, CLNS1A, WDR77, NUDT21, YARS2, TRAPPC1, GPN2, SDE2, PPWD1, BIRC5,
TAF6, PMPCA, PRIM1, ORC6, PLK1, GSPT1, SPOUT1, GTF2B, NCAPG, SF1, PRPF38B, RPL10A, GTF3A, EIF3G, INTS6, UTP15, TOP2A, HSPA9, POLR2A, LSM7, SMU1, PCBP2, BUD31, MASTL, CCT4,
TNPO3, PABPN1, SAE1, XRCC6, XRN2, RPL24, RNPC3, CENPW, SUPT6H, DONSON, DTL, TIMM10, DHX8, CHMP6, CRCP, CDC23, RPS6, KARS1, CIAO1, WDR18, MED8, COPG1, TRAPPC8, DYNC1H1, MDN1,
PPP1R12A, MARS1, AARS1, TOMM22, CEP43, ALDOA, SNAPC2, RBM25, CTCF, TAF1C, TUBGCP2, PSMB5, SUPT5H, ZNHIT2, LYRM4, CARS1, EIF3B, CNOT3, ZMAT2, RPL35, PFDN1, POLE2, POLR1A, RPL31, BUB1B,
FNTB, UBE2M, ATP6V1F, CLTC, DUT, SNRPA1, VHL, ARMC7, TARS1, RFC3, INTS9, TBCB, VCP, EIF5, CENATAC, MAK16, AFG2A, HINFP, RMP64, GUK1, VARS1, POLR3B, PPP2CA, SOD1, SAP18,
EIF3A, RFT1, PCBP1, SLC39A7, HNRNPK, RPL9, UBE2N, ACTR8, GINS4, NSF, RPA1, RSL24D1, TRNT1, XAB2, CIAO3, DYNC1I2, CHMP2A, MCM7, DCTN6, MTOR, SMC2, RABGGTA, HSPE1, KIF18A, RPL3,
RPS9, NARS1, HYOU1, NUP88, SNRPD2, PRPF38A, U2AF2, PSMB2, ERH, NUP93, SNRNP25, UTP3, NOP16, CPSF4, RPS28, XPO5, PSMA2, RBM8A, THOC1, TTI2, DDX56, SNAPC3, SRBD1, RPL17, DHPS,
LSM3, SF3B1, POLE, EXOSC8, COPA, POLR2D, PTPN23, YJU2, RPS15A, TRAPPC4, SMG1, RPP40, NFS1, RPAP1, QARS1, NOL7, CDT1, MTREX, ECD, RPL14, RPS24, PDCD11, INTS4, MCM2, LTO1,
CDC7, POLR2C, ANAPC2, HNRNPU, POLR1F, GNL2, DCTN5, ELP5, RPLP0, ARL2, KIF23, NOC3L, CFAP298, PSMA5, FBL, PFDN6, ALG2, RBM14, DDX41, U2AF1, CCT2, UBTF, PRC1, PPP1R15B, NHP2,
DDX42, NOP9, HAUS5, EIF3CL, NELFB, PMF1, NOP58, ARIH1, WDR55, HSPA5, DHDDS, DAD1, HNRNPM, RPL15, TXN, CDC5L, PSMD4, NOL10, NSMCE3, PSMD13, TINF2, SNRNP70, SNIP1, PCF11, MIS18BP1,
XPO1, RACGAP1, EIF4A3, LSM8, MARS2, MCM5, BYSL, CHEK1, EIF3I, PAK1IP1, DHX15, CNIH4, NOP10, TANGO6, RABGGTB, NUP133, EEF1A1, IK, RPL7A, MED1, CDIPT, COPE, PSMD3, CAPZB, ATP2A2,
TCP1, MIS18A, TONSL, ATP6V1G1, CDC37, RPL19, TIMELESS, RCC1, GPN3, POLD1, EIF2B3, HARS1, TUT1, NUS1, BUD23, DTYMK, SMNDC1, NUP85, HEATR1, NUF2, METTL16, THOC3, BRD4, RPS17, YKT6,
TTC27, PSMD1, SNW1, GINS3, CENPK, CENPN, GGPS1, ANAPC4, WDR74, RPS25, IARS1, AURKB, GTF2A2, MAD2L2, SMG6, PSMA4, RPL26, NVL, WDR5, RPA2, NOB1, EIF3F, THAP1, CHORDC1, RBM39,
COPS5, NOP2, HDAC3, TMED7, EIF2B2, FIP1L1, MRPL21, NCBP1, DNM2, HNRNPC, SF3A2, NDOR1, RPS3, IMP4, TAF7, HSPD1, ATP6V0B, ELL, RRS1, RPL37A, USP36, MED6, RRN3, RPA3, TBCC,
RAD9A, SEH1L, PLK4, RAE1, RPS27A, CDK9, ZNF830, SMC3, TBCA, NPLOC4, RPL5, BRF1, SMARCB1, ACTR2, DDX55, NDC80, WNK1, TRAPPC3, POLR3D, PRMT1, PSMC5, NIFK, WBP11, GRB2, TOMM40,
DDX54, ELP6, RNMT, ELP3, ZNF407, COG3, EXOSC4, ECT2, SART3, CHMP5, EXOSC10, RPL32, RPS14, ATP6V1A, SNRNP35, POLR2G, PRMT5, SLC7A6OS, UBAP1, KRI1, SMC4, USP5, SENP6, RPS12, PAM16,
RPL23A, EXOSC3, CHAF1A, XRCC3, CINP, ALG1, RIOK1, RPN1, EBNA1BP2, ELP1, KLF5, GPS1, CTDP1, PGS1, DARS1, MED17, VMA22, MARCHF5, WARS1, ATL2, NUTF2, BORA, POLR2K, CIAO2B, MCL1,
GTPBP4, CHCHD4, PPA2, SEC13, PPP1R8, SNRNP27, PPP1R10, UPF1, RPLP1, PLRG1, NAA15, PIK3C3, CLP1, SSRP1, MNAT1, SPCS3, RPS19, PHB1, INTS5, CCNH, PI4KA, RTTN, RSL1D1, HYPK, TPX2,
RBM48, EFTUD2, ILF2, SEC61A1, SASS6, ISCU, TERF2, NEDD8, FMC1-LUC7L2, NMD3, H3C15, SHQ1, SMN2, SNU13, CPSF2, SSU72, ROMO1, NOL9, COPB2, EIF3E, SNRPG, SYF2, PPP6C, KTI12, CCDC86,
PPIL4, ZBTB11, SNF8, PKMYT1, TMA16, POLR2F, EIF4E, MPHOSPH10, TSEN2, PSMG1, LETM1, CHD4, ZNF574, TOMM20, ACTL6A, VPS41, EIF4A1, MCM6, SRP54, NOP56, UTP18, CSNK2B, NMT1, RPL7, ABCF1,
FCF1, EPRS1, MOCS3, NUP205, UFM1, DDX47, RBBP5, RRP7A, FBXO5, BOP1, THG1L, RMI1, GET3, POTEG, RPL13, GTF2A1, MYBBP1A, RBBP4, SUPV3L1, IPO7, SF3A3, PRPF3, ILF3, PCID2, PWP2,
MAU2, KIN, TRAPPC11, ST20-MTHFS, RPN2, RAD51, LAMTOR4, GPN1, VIRMA, WDR24, GRPEL1, RPL18A, ALG11, PRELID3B, POLR3F, MRPL49, COPS4, SLU7, CKAP5, NOL6, CSTF3, TSEN54, RRP12, COPZ1, NDE1,
POLR3E, RBBP8, TRRAP, GNL3, CDC6, EIF5A, EXOSC2, URB1, GARS1, NFYC, NUP98, BANF1, DDOST, EIF3D, WDR3, NOP14, URI1, NSMCE1, RIOK2, UFD1, VPS13D, UBA3, DMAP1, SRSF1, PPAN,
PRPF6, NOC4L, PSMG3, YPEL5, PAXBP1, RPS5, NXF1, PPP2R1A, SRSF11, CWC22, GTF2H4, GAR1, RBMXL1, NAE1, MRPS5, PREB, SNRNP40, TPR, SKP2, MED22, LSM4, RBM17, SART1, PRPF40A, MIOS,
CCT5, GTF2E2, CHERP, AP2S1, METTL14, ARCN1, PPA1, ACTR6, H2BC11, INTS1, SF3B2, ATP5F1B, INTS7, ANAPC1, TRAPPC5, DNAAF10, SBNO1, IARS2, MRPL33, GAPDH, CXXC1, UTP20, TIMM44, NAA50, DDX51,
UBE2L3, RAD51D, SRP72, PSMC3, SYMPK, POLA2, RPL6, TAF10, RPP14, PSMC2, NRDE2, GEMIN4, SNRPD3, FOXD4, THOC5, TMEM258, WDR46, DDX24, PTBP1, BMS1, ALYREF, EIF3M, PRPF4, NRBP1, SPC25,
RTCB, SON, NUP160, NPAT, NUP214, PSMC1, RPL38, CDAN1, NUP62, SCFD1, SRP19, MEPCE, ZNF207, PDAP1, CENPA, NAT10, SRP14, POLR2H, EP400, RAD21, DNAJC9, GBF1, TSG101, FAM86B1, PHAX,
RPS23, MRPS23, COPS8, GLE1, NAF1, VMP1, RPP30, ELAC2, RPS8, RGPD6, IPO9, ZMAT5, NUDT4, DNLZ, RPL36, PNKP, GTF2E1, KRR1, CAP1, POLR1B, SCD, UBR4, VMA12, OIP5, CSE1L,
PSMB7, TUBGCP3, PRKRIP1, AK6, SF3B6, DPH3, DCTN3, RPAP2, GRWD1, BDP1, PPP4C, ERCC2, HGS, DBF4, EXOSC5, NUDC, AFG3L2, AQR, BCL2L1, CSTF1, RPS2, CACTIN, AHCTF1, NOM1, NSA2,
CRNKL1, FAM25G, PSMC6, MED4, SKIC8, YJU2B, PPIL1, MFAP1, NAPA, CIAPIN1, YY1, INCENP, BUB1, KANSL3, UPF2, DDX10, CENPE, ABCE1, CHCHD1, SMG5, TBCD, CDC73, TTC4, EIF6, BCLAF1,
UBA2, CCDC59, EEF1G, MCM3AP, TTI1, CENPC, HAMP, RPS18, IPO11, TEDC1, NRF1, PLA2G10, SETD1A, MCM4, NDUFAB1, TUBGCP5, WDR12, PSMB1, NCAPG2, USP8, RBM28, RBM19, ACTB, GGTLC2, EIF4G2,
RFC5, METAP2, PABPC1, BRIX1, ISY1, UBE2I, CTU2, EXT1, PARS2, PHB2, WDR7, CAMLG, TXNL4B, CUL1, CFLAR, C19orf53, MTPAP, ATP6V1E1, CENPT, CENPH, HAUS6, TUBGCP4, CIT, DDX18, GALP,
NDUFS5, GTF2H1, MRPL4, KMT2D, SETDB1, ARGLU1, CPSF6, MRPL17, GEMIN6, RBBP6, KATNB1, GTF3C6, CUL2, KIF14, TICAM2, KCMF1, ZBTB17, NLE1, RCL1, URM1, HES1, PPP1R2, EFL1, SPDL1, ANKRD49,
GFER, POLD2, DDX11, SEM1, GOSR2, SLC25A26, THAP11, POP7, CEBPZ, GNB1L, MBTPS1, CTR9, TELO2, DNAJA3, UTP11, KRTAP4-2, KRTAP10-1, TTC1, EEF2KMT, 729574, ANAPC5, AAMP, RANGAP1, RRP15, NUMA1,
CMTR1, INTS10, CCNB1, LENG8, AKIRIN2, IFITM2, DDX23, MED18, SMG7, YAE1, SNAPC4, ANKRD20A2P, EIF3H, RPF1, RPTOR, PAF1, TAF5, SEC61G, TBCE, TOP3A, IFITM3, COPS3, PPIL2, CDC40, PSMD2,
KAT8, ESS2, UBA5, TICRR, GTF2F2, MED26, ATP6V1H, MMS19, USPL1, POLR1H, KRTAP10-9, SACM1L, COG4, EMC7, EIF2B4, RNPS1, TNFSF10, TRAIP, MLST8, MRPS11, ADAT2, SNAP23, ATRIP, FNTA, MRPL12,
ARGFX, DIS3, SRPRA, SMARCE1, PSMD12, RBAK-RBAKDN, RTF2, ALG14, PC, VARS2, SFSWAP, DICER1, MAD2L1, TIMM23, TOE1, PTPMT1, RPS15, TMED2, VEZT, MRPL14, SRSF6, LSM6, RPSA, PSMD8, VPS18,
BANP, RPL34, PYM1, MRPS21, UBE2H, SUPT16H, TARDBP, PAGR1, NPIPA1, PABIR1, GPHRA, KRTAP5-7, ABT1, DPF2, DENR, WDR1, GRHL2, PNPT1, COG1, MRPL18, MED10, PTAR1, VPS28, EXOSC9, TSPYL5,
CDK6, CPSF3, ARF4, SNRPC, DROSHA, STRIP1, AURKA, ZNG1B, STX18, NCAPH2, WDR48, NOL8, TAF1B, TPT1, NUP107, H2BC6, HLA-C, NUP54, NOP53, WDR70, COG2, CYC1, ORC1, RAD17, PSMG2,
RPL41, NUP155, CCDC174, NOLC1, MCM3, MED28, ESF1, ZBTB35, KAT5, CAPRIN1, PYROXD1, ACTR10, MRPL10, MRTO4, POLR3C, PPP2R3C, KRABD5, TSEN34, DDX20, LTBP3, MRPL53, SYS1, SURF6, PFDN5, STRAP,
MED9, PKM, H2BC13, PELO, CCT8, TMEM41B, STIL, DOLK, ACIN1, EWSR1, TOPBP1, URB2, CCT6A, FARSA, TARS2, TIMM22, DNAJC8, XRCC5, RSRC2, CDCA5, MRPL16, TRMT5, DDX27, MRPL55, DDX46,
ARHGEF7, NFRKB, PPIA, BUD13, CNOT9, ORC5, LSG1, LCE1C, SRRT, BCAR1, MRPL32, RPRD1B, ANLN, TGS1, LTV1, NCAPD3, HECTD1, METTL1, UQCRH, ICE1, PSMD11, CCAR1, PSTK, CEP85, TXNRD1,
CEP192, POP1, MRPL57, ISG20L2, NDUFB4, MST1, AP2M1, GTF3C2, RPS27, EFR3A, STX5, CRKL, DHX16, GSTT2B, COQ2, SRP9, DDX6, CKAP2L, HJURP, TOR2A, BCL2L2, SKA3, SGO1, LAMTOR2, YTHDC1,
LRRC37A3, SRFBP1, NCAPD2, MRPL41, NAA20, SGF29, GTF2H2C, TP53RK, IPO13, OR11H1, H3-3A, TRAF2, H3C13, ZC3H8, RPL17-C18orf32, RNF40, ZNG1C, RPL28, ZNF217, BARD1, JAZF1, ZNF559, POLRMT, EIF2B5, WDR26,
NUP153, PPIE, CFD, SRP68, COX7C, ZNF638, DOHH, EXT2, TEDC2, ZNF254, EIF2B1, RBM42, TUBA1C, TADA3, NCAPH, HIRA, GTF3C4, TERF1, TFDP1, RNF20, SPCS2, GMPPB, HNRNPL, TUBB8, DSN1,
GOLGA6L1, HAUS4, HSCB, VPS51, PTCD1, OR7A17, HARS2, POLR1E, CYCS, PSMC4, THAP12, EXOSC7, OR4F4, MIS12, VPS37A, GJA3, NDUFA11, PES1, SNUPN, HEMK2, RNF8, SLC7A5, MOG, FIS1, NELFA,
MRPL43, GPATCH1, RPS7, HSD17B12, EXOC3, MAGOH, PTPN11, VPS33A, OSBP, RTRAF, PFN1, MRPS16, RPL29, ATP5F1E, CCNL1, DNM1L, PTPA, SIN3A, ERCC3, USP7, PRRC2A, LINC03124, AARS2, GET1, RANBP2,
PPARGC1B, FGF10, KRTAP10-8, SRRM1, DPY30, UBE2D3, MTRNR2L8, AGAP6, EARS2, RPS21, ATP5MF, GLMN, NDUFAF3, MCMBP, TFIP11, PGAM1, GOLGA6L10, TLN1, EPN3, ATP5F1D, LAMTOR3, CDK11A, DDX21, ZW10, CRLS1,
DNAJC11, MRPL39, FGFR3, MRPS24, TMEM165, ZNF816-ZNF321P, OSTC, TTF2, TAF8, SAP130, SLC35B1, ZC3H18, NKAPD1, NUCLEOLIN, GRSF1, WDR25, TEX10, NDC1, ATP5ME, U2SURP, RPF2, HMGN2, PPP1CB, GUCA2A, RTF1,
NUCB1, NAA25, POGZ, SKP1, C9orf78, FBXO7, AURKAIP1, TSFM, SOX10, CCNK, HAUS3, CNOT2, CFDP1, MRPS35, NAPG, LRPPRC, CLSPN, STX4, CARS2, SEC16A, CSNK1A1, NOTCH2NLA, HSPE1-MOB4, NOPCHAP1, NOL12,
TRA2B, ATP6V1C1, MYBL2, UBC, TM7SF2, CNOT1, NUDCD3, RNF168, KIFBP, ABHD11, OLFML3, PPRC1, MED20, SLC25A3, HNRNPH1, USP10, ORC3, MRPS6, ZNF492, ORC4, XRCC2, MRPS34, ZNF468, CMPK1, ATP5F1C,
MRPS18B, E2F6, INTS14, AATF, ZNF335, CEP131, PRORP, PCYT1A, ADSL, MRPL27, MINDY2, CHMP1A, MRPS22, MZT1, DDX1, DDX59, INTS2, DR1, EXOC1, NDUFB6, MRPL2, COQ4, ADAT3, ZFC3H1, TMEM127,
MRPS14, VOPP1, DCTN4, RPS19BP1, MRGBP, MED7, PDPK1, SLC35G3, H2AC4, RPP38, HAUS8, MED19, USF2, UQCRFS1, CTNNBL1, ATF4, RXRA, NDUFB8, LSM5, RNF4, VRK1, SDHD, EMC3, CDH24, TTK,
ITGB7, MRPS18C, SPTLC1, TBL3, HMGA1, CTDNEP1, LRRC37B, INS, ZNF236, NDUFA5, PDCD6, COX5A, MRPL35, MRPS10, ANAPC13, YEATS4, ATP1A1, DCLRE1B, HAPLN2, PPP1R11, TUBA1B, KLC2, INTS15, GOLGA8K, ICE2,
EEF1D, NBAS, TIPIN, KRT10, OPA1, DIDO1, INO80, MRPS27, EIF4G1, RARS2, FAAP20, ZNF253, RHPN1, OR2T5, WTAP, CRIPTO, CCP110, IRS2, ZNF317, SDC1, ISCA2, CDC26, MED29, DPH6, TMEM240,
LAMTOR1, METRNL, COPS2, METTL3, PDCL, NOC2L, RBM33, TAF2, SREK1, SPRTN, SLAIN2, ALG1L1P, RPUSD4, NDUFA2, CLASRP, AAAS, SSB, TIMM13, ACHE, COX6C, ZNHIT6, DCTN2, NUP35, NAA35, GTF3C1,
KRAS, UTP23, TRIM49C, ATP5PB, USE1, MAFF, MRPS12, MRPL15, KLF7, FTSJ3, LCE3A, CWC25, ANKHD1-EIF4EBP3, SRCAP, TNNT2, COX5B, FANCF, NFYB, QRSL1, RTEL1, MRPL9, MAEA, CHMP7, UBE2C, NOL11,
TBP, HSP90B1, POU5F1B, SLC39A10, UFL1, COASY, ZRANB2, SINHCAF, NDUFA10, RBX1, OR1E2, KDM2A, UQCC2, NDUFA6, PRKRA, CTU1, FAF2, TFPT, COX19, MRPL38, ANAPC10, RRP9, OR5K2, ZNF676, E2F1,
WBP1, MTRF1L, DDX52, MRPS7, RMND5A, BNIP1, PFDN4, COA7, EIF3L, NUBP1, CHLSN, ASH2L, NBPF3, PNO1, EGLN2, RANBP9, FBLIM1, FEN1, HNRNPUL2, RINT1, OTOP1, BRCA2, SERBP1, TMEM184A, LENG1,
B3GALT6, EIF4B, WDR83, PTCD3, NOS1AP, PSME1, RAD51C, TUBD1, RPL30, SAMD4A, IGF1R, H2BC3, PDCD7, MRPL24, GEMIN7, TMSB10, ATR, E4F1, ZFP90, HNRNPH3, CLPS, GTF3C5, SRSF10, RPAP3, COX15,
LSM11, ABCG1, PET117, CEP97, PTDSS1, SARNP, VPS35, FSAF1, UBA52, MRPL45, YBX1, DIMT1, FNDC11, KRTAP21-1, CWF19L2, DLX3, ZMYND8, COX17, NSMCE2, ATP5MG, BET1, MED31, API5, ATP10B, INTS8,
ADRM1, TPP2, RRP1, LARS1, AQP7, METAP1, BIRC2, SYNCRIP, FAM32A, SPATA31A6, TCOF1, EXOC4, PEX26, NSRP1, SIGLEC14, USP37, ELOA3BP, IGSF5, ENO1, COX18, TNFAIP2, SUGP1, DAXX, SREBF1, MED25,
OR2T3, BRK1, KNL1, MRPL54, MRPL34, ARPC3, TRNAU1AP, MAST3, EMC1, SEPSECS, SNRNP48, SAMM50, RPL7L1, TWNK, NDUFB3, DPM1, GGT1, H2BC18, TAF1A, TFAM, C1QBP, H2AX, CDC42, CHTOP, OR1J1,
RUMY2, RAB7A, FOXRED1, TAF1D, RTKN, MRPL36, NFYA, LIN9, KDM8, BAP1, ADNP, DDX39B, SRPRB, RCC1L, TSC22D2, BRCA1, PRPF18, SSBP3, COL11A2, KRTAP21-2, HAO2, H2BC4, CCT7, DDX28, PGPEP1,
LARS2, RPL36AL, STAT5A, LRP10, RARS1, COMMD8, AHCY, HNRNPR, MED27, SUMO2, INO80B, CCDC144NL, SLC4A1AP, RPUSD3, MRPL28, MTG2, NDUFB2, ATP5F1A, TM2D3, TFB2M, UROD, PALM2AKAP2, SEC63, RNASEH2C, UTP25,
SUDS3, H2AC20, REV3L, GOLGA6A, MRPS9, FARS2, MYADM, NFATC2IP, XYLT2, KIF15, TUBE1, SLC25A25, NUBP2, PPP1R7, CYP2A13, HUS1, RNF14, PAXIP1, MED21, GAK, RNASEK, ZNF133, SP1, FOXM1, DTX2,
ZNF687, SZRD1, CARM1, HCRTR1, GRIN3B, PDE4DIP, REXO2, TMED8, SMC6, JMJD6, NSMCE4A, GSDMA, WDR33, LSM10, RASA4, CR1L, ZNF442, CD1D, MAT2A, NPIPA5, POFUT1, NCKAP1, PPIH, NEUROG3, ERAL1,
POT1, RRP36, EXOSC1, PAK2, PIGY, PWP1, MRPL13, MRPL51, NSL1, CRAMP1, H2AZ1, PPM1E, TBC1D28, TIMM9, ATP6V1D, FBXL14, BRIP1, WDR73, CYS1, POP4, WDHD1, MRPL37, FOXL2, DYNLT4, NDUFA8,
DRAP1, LGALS9B, CHMP4B, LIN54, EPOP, COG8, RBSN, LCMT2, PPP6R3, RBM15, ARL4D, RNASEH2A, MRPS26, ODR4, GPI, RFFL, PTRH1, TREML2, PISD, NDUFC2, BTBD17, OR2M3, DCAF4, SRRM2, WBP1L,
SYT15, ARPC4, ZNF835, SSR1, OR1D2, NASP, ACTG1, NPM1, EDC4, TM2D1, MCRS1, YEATS2, FEM1A, GTF2H2, SEMA3G, TRIM28, TFAP2C, EIF2S2, DDX19B, TUBGCP6, COG7, NDUFAF8, TIMM29, MYO1H, SLBP,
ZSCAN20, KANSL2, GATC, LYPD2, PIGL

Screen: Cell-essential genes in RT-112
To identify gene hits at an FDR < 0.05, ORCS estimated FDRs for the CERES Avana dataset using customized gold-standard positive and negative sets of genes. The custom positive set included genes essential in at least 90% of cell lines in both the CERES Avana dataset (PMID:29083409) and the 10 lines included in Bertomeu et al. (PMID:29038160). The custom negative set included genes essential in zero cell lines from one of the two datasets and in <=10% of the other dataset.
Cells: RT-112 (Bladder Transitional Cell Carcinoma Cell Line)
Setup: Timecourse, 21 Days
Phenotype: cell proliferation
